Organism: Homo sapiens
Source: Enrichr library LINCS L1000 Chem Pert Consensus Sigs
Set type: genes differentially expressed after treatment with a drug or compound
Resource: https://maayanlab.cloud/sigcom-lincs/#/Download

Up-regulated or higher (247):
ABCD3, ABCF1, ABHD6, ACADM, ADGRF5, ANKRD12, ANOS1, APBB2, AQP1, ARHGAP29, ARNT2, ASRGL1, ATMIN, ATP2A3, B4GALT3, BPHL, BST2, BTBD3, CA12, CA2, CAMSAP2, CAPRIN1, CASK, CBX1, CCL19,
CCNG2, CCT6A, CD93, CDC20, CDC25B, CDC7, CDV3, CHAC1, CHD7, CLEC3B, CLGN, CLU, COL4A3, CPB1, CPE, CSK, CSRP2, CXCL11, CXCL14, CXCL9, CYB5A, CYCS, CYP26B1, CYTIP, DAPK1,
DCK, DCLK1, DDX10, DDX3X, DEGS1, DHX29, DNAJA1, DNMT1, DOCK9, EEF1A2, EIF3A, EIF4G1, ENPP2, ERG, ESPL1, FADS2, FANCG, FASTKD5, FBXO3, FEM1B, FEN1, FGG, FLG, FLRT3, FNBP1,
FRZB, FZD2, GOLM1, GPR37, GPR88, GRB14, GSE1, GTPBP8, GTSE1, HAT1, HELLS, HERC1, HERC2, HGD, HNRNPA2B1, HNRNPA3, HNRNPH3, HNRNPM, HNRNPR, HOXB6, HSPA8, IER5, IFI27, IGF2BP3, IKZF1,
IL32, ILF2, IMMT, INPP5A, IPO13, IPO9, ISG15, ISOC1, ITPR1, JADE1, JADE3, KCNN2, KCTD12, KDM3A, KIAA0232, KIF14, KIF20A, KIF23, KMT5B, KPNA2, LEPROTL1, LIMCH1, LPCAT1, LRP2, LUC7L3,
MAP3K4, MAP7, MARCKS, MBP, MEST, METRN, MEX3C, MKI67, MLLT3, MMD, MMP2, MTCL1, MTF2, MTRR, MX1, MYRF, NCAPG, NDC80, NEFH, NISCH, NOVA1, NRIP1, NSD2, NVL, NXF1,
ORC1, PANK3, PAX5, PBX3, PCF11, PEG10, PGAM1, PHF10, PIK3C2B, PLAAT3, PLCL2, PLCXD1, PNN, POLE2, PPFIBP2, PPP2R1B, PRDX2, PRG2, PSD3, PSMC6, PSMD4, PTP4A2, PUDP, RAN, RAP1GDS1,
RAPGEF2, RAPGEF4, RBM26, RCAN2, RDX, RECK, REEP1, RET, RFTN1, RGS5, RHOBTB3, RNF38, RUFY3, RYBP, S100A7, SCGB1D2, SCGB2A1, SCGB2A2, SELENOP, SEMA6A, SERPINB4, SERPINB9, SERPINI1, SFPQ, SGCB,
SLC1A1, SLC35E2B, SLC39A6, SLC43A3, SLC6A8, SLC75A1, SLTM, SMARCA5, SNX1, SON, SPC25, SRGN, SSBP2, STAP1, STAT1, STK10, SUCO, TACC3, TAF5, TCF4, TENT4A, TES, TFRC, TGFBR3, THAP12,
TIAM1, TMEM165, TMEM176B, TMEM45A, TMSB15A, TOP2A, TRAPPC3, TSPAN12, TUBB2B, TYMP, UROS, USP33, WDFY3, WDR7, WSB1, XK, XPO1, ZBTB18, ZBTB20, ZEB1, ZNF395, ZNF638

Down-regulated or lower (246):
ABHD4, ACP5, ACSL1, AGR2, AK4, AKR1C3, AKR7A2, ALCAM, ALDH1A1, ANXA1, ANXA2, AP1S1, APOBEC3G, AREG, ATP10B, BCL2A1, BHLHE41, C5AR1, CAPG, CAPNS1, CAPZB, CASP4, CCK, CCL20, CCNA1,
CCNB1IP1, CD58, CD74, CD9, CDKN1A, CEBPB, CEBPD, CEMIP, CES2, CETN2, CFD, CHP1, CIB1, CLEC11A, CLTB, CNN1, COG7, COMT, COPE, CREB3L1, CRIP2, CRYBG1, CSRP1, CST3, CSTA,
CTNNB1, CTSB, CXCL1, CXCL2, CXCL3, CXCL5, CXCL8, DAZAP2, DDIT4, DES, DKK1, DKK3, DLK1, DMBT1, E2F2, EIF2S3, EIF5A, ELF3, EMP2, EPCAM, ERGIC3, ERP44, ESRP1, ETHE1, EYA2,
F3, FABP5, FAIM, FAM171A1, FERMT1, FGF13, FHL1, FLNA, FOSL2, FOXC1, FUCA1, FXYD3, FXYD5, G0S2, GABARAPL1, GABRP, GADD45B, GALNT3, GLUL, GNAS, GPR137B, GPX2, GRN, GSAP, GSN,
GTF2IRD1, GYG1, GYPC, HLA-DRA, HLA-DRB1, HMOX1, ID1, IFITM1, IFITM3, IKBKE, IL1B, IL1RN, INHBA, INPP4B, JUNB, KLK10, KRT13, KRT15, KRT18, KRT19, KRT5, KRT6A, KRT7, KRT8, LAMA3,
LCN2, LDOC1, LEFTY1, LGALS1, LGALS3, LITAF, LOXL2, LTA4H, MAFF, ME1, MGLL, MLF1, MLF2, MMP1, MMP12, MMP7, MMP8, MRPL40, MSMB, MT1F, MT1G, MT1H, MT1HL1, MT1X, MT2A,
MTMR11, MXRA7, MYOF, NBL1, NDN, NDRG2, NME4, NPC2, NQO1, NUPR1, OLFM4, PADI2, PDE4DIP, PDLIM1, PERP, PEX11A, PHLDA1, PHLDA2, PIGR, PITPNC1, PLAT, PLAUR, PLBD1, PLSCR3, PLTP,
POLD4, POLR2I, PRPF4, PTP4A1, QPCT, R3HDM2, RAB21, RARRES1, RBM3, RBM34, REG1A, RFC5, RNF128, RNF167, RPL36, RRAS, RSL1D1, S100A10, S100A11, S100A2, S100A8, SAT1, SEMA3C, SERPINB2, SERPINE1,
SLC35A3, SLC39A4, SLC44A4, SLC7A11, SLPI, SMAGP, SPARC, SPINT1, SPINT2, SPOCK1, SRC, ST6GALNAC2, STEAP1, SULF1, SVIL, TACSTD2, TAGLN2, TCN1, TFF1, TFPI2, TGFA, TGFBI, THBS1, TIMM9, TLR4,
TM4SF1, TNFAIP2, TNNT1, TPM4, TRAF3IP2, TRIM16, TRIM29, TRIP10, TRIP6, TSPAN1, TSPAN8, TSPO, TSPOAP1, UPP1, VAMP7, VILL, WFDC2, WNT5A, YIPF5, ZNF277, ZYX

Set: Zaleplon
